K562 DIVALPROEX SODIUM 1ΜM 24H
Homo sapiens, Enrichr library Sciplex Drug Perturbation Signatures 2025

Set type: genes differentially expressed after treatment with a drug or compound
Resource: https://jaspar.elixir.no/

Up-regulated or higher (500):
TAMM41, PTGES2, TPD52L1, NT5DC3, STYXL1, TAF5L, IDE, FAM120B, ACSS2, MPZL1, ATF7IP2, UTP6, ST8SIA6, COX7A2, ACTR3C, CLTC, SERTAD2, YWHAZ, USO1, XPO1, TNRC6C, AKAP19, NCOA6, CLINT1, PIAS1,
ATP11A, ZC3H13, TTC3, SDCCAG8, SH3BGRL, LRRC61, ABHD2, ABCC4, STRN, ITGA5, PLIN3, CLEC16A, TCEA1, ANGPT1, NETO2, ABI1, IQGAP2, DHRS7B, DLGAP3, MTBP, LIMS1, ATG5, PHKA2, GLYR1, SF3B1,
HBS1L, SNX6, SUMO2, DDX55, CAPN7, PSMD5, PPFIA1, PRIM2, JMJD1C, ATAD5, VPS8, TPGS2, ATRX, GRIN2D, TMEM131L, RPS6KA3, DDB1, RPTOR, LTBP1, NFATC3, CASS4, FBXL20, UBE2L3, CLYBL, SMYD3,
SOD2, GPBP1L1, OGFOD1, NDUFA2, CCDC6, FAF1, MLLT10, PRKCQ, XRCC6, AVL9, CREB3L2, YIF1B, GTF2IRD1, THADA, BABAM2, OLA1, VPS13B, SLC39A11, TANGO2, CHCHD3, SRBD1, CCM2, CFAP161, ADAMTS3, MEF2C,
ZDHHC14, MBTD1, USP6NL, RSU1, GOSR1, RAB6A, IGF2BP3, TMEM165, LIMA1, UBAC1, RUFY2, MAST2, SMC6, FARS2, ACYP2, TTC17, AHI1, PMM2, MAD1L1, KDM2A, NPRL3, PCSK6, GLO1, SORBS1, RPSA,
ATXN2, PTPN4, UQCC1, ASXL1, NUDC, PPP2CB, TNKS, CSNK1A1, AATF, LPIN2, ATP11B, REV3L, BCAS3, CERT1, LUC7L, ZEB2, RBBP6, RIOK3, EPS15, LIN54, MAP3K3, ASCC3, TNRC18, ARIH2, NUB1,
SEMA3A, LMBR1, MYO9B, DDX17, SPPL2A, NUCKS1, WDTC1, ABL1, PTPN11, ABHD5, ASXL2, BICD1, SRSF10, PCCA, SMYD2, NPEPPS, UBE2K, ORC4, RCOR1, NUP62, ZNF609, CTDSP2, HP1BP3, COX6C, EXO1,
LARP1, RNASET2, PARD3, HSDL2, HERC4, ANAPC10, UVRAG, SRFBP1, LCLAT1, GATAD2A, WDR62, MAN1A1, AAGAB, NR2C2, GNAQ, LMNB1, COMT, NFATC2, PPM1D, PKN2, PPP3CC, ARHGAP15, NPLOC4, LEPROT, ARHGAP28,
MCCC2, RAI14, PPP6R3, TACC1, FLNA, KMT2E, CDK1, MRTFA, KIF13A, ZFAND3, TTL, ABHD18, SLX4IP, SLC33A1, MAML2, DCAF10, MTHFD1, MOSMO, DDX42, VPS13D, ZNF714, NIPA1, USP9X, SCMH1, ZNF282,
TMOD3, HAT1, HMBOX1, GRID1, TAF3, BPTF, TPST2, LONP2, CPEB4, HBG1, ERICH1, MAP3K5, MYO19, CNKSR3, PDS5A, CCT7, CDC14A, TBCE, UBN2, MARK4, SIPA1L3, SRSF4, SYNRG, DDB2, FNBP1,
KIAA1958, GDNF, ZNF586, PLAG1, FKBP14, CIRSR, C2CD3, CTBP2, KRT18, FAM193B, NAA25, SEC31B, DHRS3, COL21A1, PTER, STAU1, MFGE8, SLC25A13, MEIS1, DNAH14, ATP6V1A, FCHSD2, EZR, TEAD1, MAST4,
PTMA, ARHGAP6, PAICS, SIMC1, BTBD7, SYNCRIP, SCN9A, OSTM1, CEP85L, BTN3A3, SIK3, VIM, KLHL20, CD2AP, FBXO22, IST1, SEPTIN6, FAM171A1, HELZ, OPN3, FTO, STAM2, ARRB1, PICALM, TET1,
EPC2, PRKRIP1, ADH5, SPIDR, USP15, ERC1, MGST3, SLC25A12, OSBPL5, CSPP1, STIM2, ZNF708, UGGT1, GNGT1, DNMT1, NUMB, AEBP2, SUGP2, KDM6A, NEBL, PIGL, ABCC1, SIRT2, OXNAD1, CPSF4,
BRIP1, ANKRD17, PITRM1, SLC25A37, ZFR, EXOSC1, GEN1, RBM6, LRIG1, MBNL1, LDLR, ELL2, TMEM164, ZNF277, CCNT2, USP33, LYZ, MED27, CMC4, LRBA, LATS1, GRIPAP1, CDKAL1, DNAJC11, PSMA5,
ACAP2, CDAN1, DENND1B, DPY30, MICU1, SEC24A, H4C8, CNST, IGSF1, RALY, TSEN2, MPZ, MTPN, PHIP, DPP9, SPTLC2, CREB1, UBR3, SLAIN2, IRAK1, DTNBP1, DNAJC6, SRPK1, NUS1, FAM184A,
ABHD3, VKORC1L1, SHQ1, NCAPD3, SHOC2, ARHGEF2, SSR2, CAMLG, PRKN, PITPNB, ZBTB35, DNAJC5, PI4KA, ADGRB3, NUP153, PHLPP1, TIAM2, B3GALNT2, COMMD1, TRIM27, TPI1, MAP2K1, SOS1, KANSL2, CRADD,
CUX1, AGAP3, ZNF143, KLHDC10, ASH1L, MCU, COX19, CHPT1, RNF138, ITGB3BP, SOX6, PHF12, DCAF6, AGAP1, GOLM2, MMS19, ZCCHC7, THRAP3, VEGFB, PACS1, IPO7, KMT5B, TFR2, PHF21A, MACO1,
TDRD3, TRIM28, MZT2B, ARHGAP4, ERCC3, ATAD2B, VPS54, DENND4A, NIPBL, KIF1B, DNAAF9, VPS72, PHACTR4, FAM222B, DHX36, TRIM4, NF1, MARCHF7, TLK1, PLCL1, ZNF654, TMCO1, MRPL30, RNF38, GNB1,
IGF1R, ABCA3, BMP2K, CHST11, DNAJC7, TRAFD1, RNF130, CNOT10, PDSS1, SEC11A, ATP13A3, MYO9A, EIF3B, IMMP2L, ENOPH1, TOM1L1, TRAF3, CTSC, OSBP, PDS5B, PCGF6, PREX1, ZFYVE9, EIF2AK4, VTI1A,
SLTM, ZFC3H1, BCL2L1, PEAK1, PPIL2, EIF4G3, AIRIM, ANKHD1, TNRC6B, SRGAP2, SPATS2, ALDH1A2, RNGTT, SEC22A, VPS53, NOL8, TRPS1, CAPZA2, SATB2, SELENOT, ESR1, HDAC4, PCM1, MAPK1, GNPTAB

Down-regulated or lower (498):
ABCB7, ABCC5, ABCF1, ACACA, ACIN1, ACTN4, ACVR2B, ADGRV1, ADNP, AFF1, AGFG1, AGO2, AGPAT3, AGPS, AKAP11, AKAP9, AKIRIN1, ANKRD12, ANKRD27, ANTXR2, AOPEP, AP3D1, APBA2, ARHGAP35, ARHGEF12,
ARID2, ARL15, ARL5A, ARPC2, ASH2L, ASPM, ATF5, ATG7, ATL2, ATL3, ATP2A2, ATP2B4, ATP9B, ATXN10, ATXN7, ATXN7L1, BAZ2B, BCAT1, BCOR, BHLHE40, BIRC6, BMS1, BNIP3L, BRAF, BRCA1,
BRWD1, BSG, CALN1, CALR, CANX, CAP1, CAPZB, CARD11, CAVIN1, CBR4, CCAR1, CCDC137, CCDC57, CCNA2, CCNY, CD55, CDC45, CDC73, CDK13, CDK19, CDYL, CENPE, CENPF, CEP135, CEP350,
CHD1L, CHD4, CKB, CLIP2, CLPTM1, CMTM4, CNN2, CNOT6, CNOT6L, COASY, COCH, COPE, CPED1, CRKL, CS, CTCF, CTSD, CXXC5, DAPK1, DARS1, DAZAP1, DBF4B, DCAF16, DCAF7, DCP1A,
DDHD1, DDX24, DESI2, DFFA, DGCR2, DHX29, DIAPH1, DMD, DMXL1, DNAJC1, DNAJC16, DOCK2, DSG2, DTL, ECPAS, EEF2, EIF3A, EIF3I, EIF3M, EIF4A3, EIF4EBP2, EIF4G1, EIF4G2, EIF5B, ELF2,
ELOVL6, ENO1, ENOSF1, EPHB6, ERCC6L2, ERP44, ESYT1, ESYT2, EXOC1, EXOC4, FAM13A, FAM168B, FAM78A, FASN, FASTKD1, FBXL13, FBXO42, FBXW8, FDPS, FGF13, FHIT, FOXN2, FTH1, FTL, G3BP1,
GABRG3, GAD1, GALNT15, GANAB, GAPDH, GART, GATAD1, GBE1, GCLC, GDPD1, GMPR, GOLPH3L, GPC5, GPCPD1, GPHN, GPN2, GPS2, GSTP1, GTF2E2, H2AZ2, HBG2, HCFC1, HDGF, HDLBP, HEPH,
HERC1, HERC2, HIP1, HIPK2, HLCS, HM13, HMGA1, HMMR, HNRNPH1, HNRNPR, HNRNPU, HOMER1, HOOK3, HSF1, HSP90AB1, HSP90B1, HSPA4L, HSPA5, HSPA9, HSPD1, HUWE1, IGF1, ILRUN, IPO9, IQGAP1,
ITGAV, JADE1, JAK1, KANSL1, KCNK5, KDELR1, KDM3A, KDM5A, KHSRP, KIAA0319L, KIF2A, KIF2C, KLF3, KLHL23, KMT2A, KMT2C, KPNB1, LAMP2, LBR, LDHA, LRP12, LRPPRC, LRRC8B, LRRFIP1, LZIC,
MACF1, MAN1A2, MAP1B, MAP4, MAP7, MAPK8, MARCHF3, MARCHF6, MBD4, MBD5, MCAM, MCFD2, MCM4, MCPH1, MCUR1, MDN1, MED12, MED13L, MEIS2, METAP2, METTL16, MFN2, MFSD12, MGA, MGAT5,
MIB1, MICAL2, MKI67, MRPL40, MRTO4, MTCH2, MTDH, MUSK, MYCBP2, MYL6, MYLIP, MYO1D, MYO3B, NAA50, NAE1, NAP1L1, NAP1L4, NAPG, NCKAP1, NCOA4, NCOR1, NDC80, NDUFV1, NEDD4L, NEMP1,
NFIA, NFX1, NHP2, NIBAN1, NIPSNAP1, NKTR, NMU, NOL11, NOL4L, NOP58, NPM1, NR2F2, NR3C1, NT5C2, NT5DC1, NUCB2, NUDT3, NUP155, NUP210, NUP214, NUP58, OSBPL8, PA2G4, PACSIN2, PAFAH1B1,
PAN3, PANK3, PARP1, PARP4, PDE7A, PDE8A, PDIA6, PELI1, PHF20, PIK3C2A, PIK3CB, PKP4, PLCD1, PLEKHB2, PLOD1, POFUT4, POLA2, POLE2, PPHLN1, PPIB, PPM1E, PPP1R9B, PPP6R2, PRKCB, PRKD3,
PRKDC, PRMT3, PROS1, PRR14L, PRRC2C, PSMA1, PSMD14, PSME4, PSPC1, PTDSS2, PTK2B, PUS7, R3HDM1, RAB11FIP1, RAB1A, RAB31, RAB3GAP2, RAP1A, RARS1, RBFOX2, RBM15, RBM26, RCC1, RDX, RHOBTB3,
RHOT1, RICTOR, RNF216, RNF24, ROCK1, RPL11, RPL12, RPL23, RPL27A, RPL30, RPL31, RPL35, RPL37A, RPLP1, RPS11, RPS12, RPS18, RPS2, RPS21, RPS25, RPS29, RPS3, RPS5, RPS8, RTN4,
SACK1A, SBF2, SCAP, SCARB1, SCD, SCFD2, SDF4, SEC31A, SEC63, SEPTIN11, SEPTIN9, SERF2, SETD2, SETD5, SETX, SF3A3, SFSWAP, SFTPA2, SGMS1, SH2B3, SKA3, SLC12A2, SLC16A1, SLC19A1, SLC1A5,
SLC20A1, SLC20A2, SLC25A17, SLC25A25, SLC2A1, SLC2A3, SLC30A5, SLC38A1, SLC38A2, SLC5A3, SLC6A6, SLC6A8, SLC7A1, SLC7A11, SLC9A8, SLCO2B1, SMAD2, SMARCA4, SMC1A, SMCHD1, SMIM14, SMIM44, SNX19, SON, SPIRE1,
SPTBN1, SREBF2, SRP72, SRRM2, SS18L1, SSR1, SSR3, STAT5A, STAU2, STRN3, STXBP5, SUPT3H, SUZ12, TAC4, TAF8, TAGLN2, TANC2, TAOK1, TASOR, TASOR2, TBL1X, TCERG1, TCF12, TET3, TGOLN2,
THOC2, TIMP1, TLN1, TMCC1, TMEM116, TMEM131, TMEM267, TMEM41B, TNIK, TOR1AIP2, TPM4, TPR, TRAM1, TRIP12, TSPAN5, TUBB6, TULP4, UBA2, UBE2D2, UBE2V2, UBE3D, UBR2, UBR5, UBTF, UGDH,
USP42, VARS1, VCL, VMP1, VPS51, VRK1, VWA8, WARS1, WASF2, WNK1, WRN, XPR1, XRCC2, XRCC4, YES1, ZC3H3, ZCCHC8, ZMYM4, ZMYND8, ZNF500, ZNF721, ZNF789, ZNF83
